# ADRA2C

Organism: Homo sapiens
Source: Harmonizome dataset CM4AI KOLF21J CRISPRi Gene Perturbation Atlas
Set type: gene perturbation
Association: gene-gene perturbation associations by differential expression of gene A following perturbation of gene B
Measurement: gene expression by RNA-seq

adrenoceptor alpha 2C. Alpha-2-adrenergic receptors are members of the G protein-coupled receptor superfamily. They include 3 highly homologous subtypes: alpha2A, alpha2B, and alpha2C. These receptors have a critical role in regulating neurotransmitter release from sympathetic nerves and from adrenergic neurons in the central nervous system. The mouse studies revealed that both the alpha2A and alpha2C subtypes were required for normal presynaptic control of transmitter release from sympathetic nerves in the heart and from central noradrenergic neurons. The alpha2A subtype inhibited transmitter release at high stimulation frequencies, whereas the alpha2C subtype modulated neurotransmission at lower levels of nerve activity. This gene encodes the alpha2C subtype, which contains no introns in either its coding or untranslated sequences. [provided by RefSeq, Jul 2008] (NCBI Entrez Gene Database, 152)

Increased expression (211):
DAPL1, PTCRA, AQP6, MS4A5, SPAG6, GCOM1, C10orf67, PDLIM1, STARD6, TM4SF20, SLC6A3, OLIG3, CHD5, SCNN1G, MBOAT4, MSANTD1, OR52N4, ARHGEF15, NPPC, TMIGD2, PCDHGA3, GREP1, TRPC5OS, ZNF503, SCGN,
NPAP1, HHEX, XPNPEP2, SLC6A18, SELPLG, ASPA, RAB44, TNFRSF13B, NKAPL, IGFL3, SLC25A47, BSND, TMEM177, PEX16, PAX6, SLC30A2, DIRAS2, C19orf67, GFI1, BIRC7, SKOR1, EPB42, CD19, ANKRD22, ATXN7L2,
GPR151, RASSF10, RRAD, UST, CYP4A11, TRPV5, RAB41, LOC107986837, CPHXL2, FYB1, H1-6, TRPC7, ADGRG7, RHCG, AMY1A, KRT81, FMO2, CALHM5, FHIP2A, DIPK1C, COXFA4L3, SPEGNB, PRR20G, FAM240A, NHERF4,
CFAP97D2, SMIM45, CLTRN, DNAAF6, PKD2L1, SLC1A3, MED26, DMBX1, SCRT2, HCN3, ULBP1, CBLN3, LIX1, MAG, NXPE1, CFAP99, PGC, MYOC, MYOG, BDKRB2, HNF1A, ZNF683, PDPK1, MOV10L1, ZAR1L,
VCX3A, C6, PIWIL1, OAS2, BSX, SIRPG, CXCR6, SERPINB11, SERPINB10, HTR1B, PDCD1LG2, RGS11, ERICH4, KCNK2, NACA2, SIGLEC11, HGFAC, SIGLEC16, SMIM22, IGLL1, PDCD1, BPIFA3, DBX2, CPSF4L, IL21R,
SST, PPP1R14D, COL17A1, SEC14L3, IL1A, OCM, CCL17, EVPLL, MCCD1, CHST5, PCDHGA4, SNX31, MORN4, C7orf33, WFDC9, GOLGA6D, WFDC5, CA5A, CSF3R, AMER3, OTP, DDX53, GOLGA8J, GALNTL5, MOS,
SP9, ZAP70, CPLX1, MPO, NAA11, NPIPA3, GNG13, C8orf74, UPK1B, MAGED4, ACVRL1, ITGAD, IL27, NPR3, SOSTDC1, PPEF2, FGF16, SLC38A8, DUOXA1, DMRTC2, THEM5, OPN1LW, CALCOCO2, TYR, GPR149,
NLRP8, GPD1, PCDHB8, NRG3, AMIGO3, SERPINB5, CELA1, NEFM, DESI2, LDOC1, SMCO2, BAHCC1, RREB1, TSPAN14, MEIOB, MT2A, DGCR6L, ZSWIM4, FGF9, RNF26, BTN3A2, METTL18, SLC16A12, DHRS11, TRIP11,
IGSF5, VEGFA, ASPSCR1, HES1, SLC30A10, IGFBPL1, TEN1, FBXO7, ZNRD2, IL17RD, PLAUR

Decreased expression (112):
RAD9B SCG3 VCX CCDC62 ANKRD45 PLAGL2 L1CAM AVPR1B FAM110D ASGR2 C6orf118 EAPP YTHDF3 GALP AOC1 RAB7B CLNK CLCN1 TFEC GRHL2 PDE7B ASB12 PRKCI MTHFD1L SLC39A5
EBNA1BP2 ZNF578 ABCG4 FAM162B PARP10 TMEM121 PTCD3 MMP12 ASIC3 KLB SH3GLB2 SLC22A24 CIMIP4 FGR SLC17A8 CPLANE1 C1orf105 CBLIF MINAR2 ADAM18 CXorf58 NFIB YPEL4 ACBD5 DACT3
ZNF7 HCRT OTUD7A ST6GALNAC2 NDUFAF4 ACER1 DNAJC14 LRRC2 HDGFL2 OXR1 ADA2 FKBP2 ARAP1 GLT8D1 H2AC6 SAT2 LTBP4 PEX5L H2AJ LMTK3 PAK1 SIDT2 CCDC142 TXN2 H1-5
CHRNA9 ZNF791 SESTD1 TGFBR2 RPAP2 RCN1 FN3KRP SNX6 PRKAA1 MEIS3 HPCA ZNF764 ADCY2 EIF3H C16orf96 CYFIP1 FEN1 ALDH1L2 TERF1 RING1 CD70 CPNE8 TTC39B POP1 PRSS22
ANGPTL1 ARL10 LSM10 ELMO3 CNDP1 ZNF524 ANKRD26 SLC25A17 PRPF8 TOP1 TTF1 PHF6
